# BRD-K90787403

Organism: Homo sapiens
Source: Harmonizome dataset LINCS L1000 CMAP Chemical Perturbation Consensus Signatures
Set type: small molecule perturbation
Association: gene-small molecule associations by differential expression of gene following small molecule perturbation
Measurement: gene expression by L1000 assay

Increased expression (46):
- RPS4Y1 (ribosomal protein S4 Y-linked 1)
- VDAC1 (voltage dependent anion channel 1)
- RNH1 (ribonuclease/angiogenin inhibitor 1)
- GNAI1 (G protein subunit alpha i1)
- MAST2 (microtubule associated serine/threonine kinase 2)
- PDHX (pyruvate dehydrogenase complex component X)
- EFR3B (EFR3 homolog B)
- CHMP4A (charged multivesicular body protein 4A)
- ZNF710 (zinc finger protein 710)
- INF2 (inverted formin 2)
- BCL2L11 (BCL2 like 11)
- FBXO11 (F-box protein 11)
- COLQ (collagen like tail subunit of asymmetric acetylcholinesterase)
- AOC1 (amine oxidase copper containing 1)
- PMM1 (phosphomannomutase 1)
- PCCA (propionyl-CoA carboxylase subunit alpha)
- SLC39A1 (solute carrier family 39 member 1)
- OPRK1 (opioid receptor kappa 1)
- CXCL5 (C-X-C motif chemokine ligand 5)
- SLC12A7 (solute carrier family 12 member 7)
- POM121L9P (POM121 transmembrane nucleoporin like 9, pseudogene)
- ADM (adrenomedullin)
- EIF1AY (eukaryotic translation initiation factor 1A Y-linked)
- MTMR11 (myotubularin related protein 11)
- TNS3 (tensin 3)
- NHEJ1 (non-homologous end joining factor 1)
- SLC16A4 (solute carrier family 16 member 4)
- CASP5 (caspase 5)
- SLC67A1 (solute carrier family 67 member 1)
- MGLL (monoglyceride lipase)
- TRIM48 (tripartite motif containing 48)
- ART1 (ADP-ribosyltransferase 1)
- WHR1 (winged helix repair factor 1)
- PADI1 (peptidyl arginine deiminase 1)
- CFAP70 (cilia and flagella associated protein 70)
- NRCAM (neuronal cell adhesion molecule)
- AKR7A3 (aldo-keto reductase family 7 member A3)
- NDUFAF3 (NADH:ubiquinone oxidoreductase complex assembly factor 3)
- RETSAT (retinol saturase)
- PRY (PTPN13 like Y-linked)
- ERICH1 (glutamate rich 1)
- CARD14 (caspase recruitment domain family member 14)
- CNTN5 (contactin 5)
- INSL4 (insulin like 4)
- TBC1D31 (TBC1 domain family member 31)
- PTBP2 (polypyrimidine tract binding protein 2)

Decreased expression (68):
- HSPA8 (heat shock protein family A (Hsp70) member 8)
- SLC25A5 (solute carrier family 25 member 5)
- SLC28A3 (solute carrier family 28 member 3)
- PNLIPRP1 (pancreatic lipase related protein 1)
- ALDOA (aldolase, fructose-bisphosphate A)
- TUBA1B (tubulin alpha 1b)
- SCTR (secretin receptor)
- GARNL3 (GTPase activating Rap/RanGAP domain like 3)
- LYN (LYN proto-oncogene, Src family tyrosine kinase)
- RPL37A (ribosomal protein L37a)
- NACA (nascent polypeptide associated complex subunit alpha)
- CELA2A (chymotrypsin like elastase 2A)
- PLA2G1B (phospholipase A2 group IB)
- EPHA3 (EPH receptor A3)
- SLC25A3 (solute carrier family 25 member 3)
- CELA3B (chymotrypsin like elastase 3B)
- SKP2 (S-phase kinase associated protein 2)
- EIF3G (eukaryotic translation initiation factor 3 subunit G)
- DIPK1A (divergent protein kinase domain 1A)
- DDX1 (DEAD-box helicase 1)
- PNLIP (pancreatic lipase)
- PPY (pancreatic polypeptide)
- HSD17B10 (hydroxysteroid 17-beta dehydrogenase 10)
- SPATA31F2P (SPATA31 subfamily F member 2, pseudogene)
- PPIB (peptidylprolyl isomerase B)
- UBA52 (ubiquitin A-52 residue ribosomal protein fusion product 1)
- RPL6 (ribosomal protein L6)
- CELA2B (chymotrypsin like elastase 2B)
- CELA3A (chymotrypsin like elastase 3A)
- HINT1 (histidine triad nucleotide binding protein 1)
- METTL17 (methyltransferase like 17)
- RPL8 (ribosomal protein L8)
- COX6C (cytochrome c oxidase subunit 6C)
- RARS1 (arginyl-tRNA synthetase 1)
- CTRC (chymotrypsin C)
- PSMC2 (proteasome 26S subunit, ATPase 2)
- RIPK4 (receptor interacting serine/threonine kinase 4)
- PLCB3 (phospholipase C beta 3)
- EI24 (EI24 autophagy associated transmembrane protein)
- RPLP0 (ribosomal protein lateral stalk subunit P0)
- TXNL1 (thioredoxin like 1)
- TUBA1C (tubulin alpha 1c)
- GGCT (gamma-glutamylcyclotransferase)
- PCBP2 (poly(rC) binding protein 2)
- CISD1 (CDGSH iron sulfur domain 1)
- LTA4H (leukotriene A4 hydrolase)
- CPA1 (carboxypeptidase A1)
- SF3B5 (splicing factor 3b subunit 5)
- INS (insulin)
- EIF3F (eukaryotic translation initiation factor 3 subunit F)
- MYH11 (myosin heavy chain 11)
- CTRL (chymotrypsin like)
- CTRB2 (chymotrypsinogen B2)
- CLDN4 (claudin 4)
- HSD17B11 (hydroxysteroid 17-beta dehydrogenase 11)
- CLN3 (CLN3 lysosomal/endosomal transmembrane protein, battenin)
- DOCK3 (dedicator of cytokinesis 3)
- RPLP1 (ribosomal protein lateral stalk subunit P1)
- NUP42 (nucleoporin 42)
- TRA2A (transformer 2 alpha homolog)
- ARL15 (ARF like GTPase 15)
- CPA2 (carboxypeptidase A2)
- PRPF4 (pre-mRNA splicing tri-snRNP complex factor PRPF4)
- RAB11FIP2 (RAB11 family interacting protein 2)
- RETN (resistin)
- RAPGEF3 (Rap guanine nucleotide exchange factor 3)
- RPL23A (ribosomal protein L23a)
- CLPS (colipase)
